# BRD-A33833419_-666_HEPG2_6.0_h_10.0_um

Organism: Homo sapiens
Source: Harmonizome dataset LINCS L1000 CMAP Signatures of Differentially Expressed Genes for Small Molecules
Set type: small molecule perturbation
Association: gene-small molecule associations by differential expression of gene following small molecule perturbation
Measurement: gene expression by L1000 assay

Increased expression (31):
1060P11.3, ABHD4, AKR1B10, BAG3, CLIP3, CTSZ, CUX1, DDX3Y, EIF1AY, EPHX1, FOSL1, HBB, HMOX1, HSPA1A, HSPA6, HSPH1, KCNN4, KDM5D, KIF5C, KLF4, LOX, ME1, PFKP, PIR, PLCB4,
PXMP2, SLC7A11, TIMP3, TUSC3, TXNRD1, UCHL1

Decreased expression (41):
EPCAM, S100P, CXCL14, CCDC86, MAN1A1, LRIG1, MAP7, APOD, CRIP1, IGL, DLK1, SNX10, DHRS2, SCGB2A2, APOLD1, DCN, KRT19, CAMK2N1, CCND2, SOD2, NFIB, ABCA8, PERP, CD24, DCT,
PIP, IKZF1, NKG7, COL1A2, GPM6B, RND3, XIST, TF, LUM, CXADR, FGB, COL3A1, ENPP2, CFD, TGFBR3, SAT1
